Set: ELF4
Species: Homo sapiens
Database: Harmonizome dataset CM4AI KOLF21J CRISPRi Gene Perturbation Atlas
Description: E74-like factor 4 (ets domain transcription factor). The protein encoded by this gene is a transcriptional activator that binds and activates the promoters of the CSF2, IL3, IL8, and PRF1 genes. The encoded protein is involved in natural killer cell development and function, innate immunity, and induction of cell cycle arrest in naive CD8+ cells. Two transcript variants encoding the same protein have been found for this gene.[provided by RefSeq, Jan 2010] (NCBI Entrez Gene Database, 2000)
Set type: gene perturbation
Association: gene-gene perturbation associations by differential expression of gene A following perturbation of gene B
Measurement: gene expression by RNA-seq

Increased expression (240):
KNG1, PAX2, PAX6, PAX7, LYVE1, ADH1B, TNFSF10, C11orf87, OR2AJ1, OR7A17, SPDYE11, PAX8, DSG3, IGFL2, GNLY, KLRK1, HEATR9, SPINK6, TXNDC8, RAX, OSGIN1, PCDHGB3, HBA1, S100A3, MUC21,
DHRS9, ZC2HC1B, CD33, MRGPRX3, DBH, DKK2, OR51I2, MMP10, TAS2R43, ANXA1, TPRX1, KIAA1755, ATOH8, CAPS, SLC39A12, ZAP70, LUZP4, BDKRB2, MYL4, FAM181B, HAND1, GPAT2, PPP1R3A, LOC124901872, YPEL4,
GPR35, ADGRG3, TCERG1L, FMOD, TMEM40, GATA5, OR2D2, VCX3A, UTS2, GBP3, SELE, SPATA31G1, SPMIP9, SPAAR, H4C14, MINDY4B, CIBAR2, MAJIN, LORICRIN, DEPP1, GGTA1, CDKN2C, PIWIL3, PCDHA7, LIPK,
OR2A7, HHEX, SLC22A16, NDRG1, XPNPEP2, ALB, GPR55, OR52H1, CLDN9, MAGEB4, LSP1, OR2L5, SH3TC2, AWAT1, CATSPER1, FCER2, CALCA, ERVFRD-1, NXPE2, ZBTB16, SLC26A1, GREM1, PSKH2, SLC4A1, AGAP2,
LRRC46, TEKT2, PLA2G12B, DMRT3, FLVCR1, GP1BB, CABP7, B4GALNT1, BLID, OR9Q1, LYZ, OR3A3, PLEKHS1, GPR61, PCDHGB2, CTXN2, C18orf63, ZBP1, ALDH3B2, BAHCC1, VWA3B, ISLR, GOLGA6C, KLK15, EGR2,
IGF2, EMX2, UGT2B15, ZNF596, HHLA2, FSHR, DQX1, TNR, LRRC15, ZC3H11D, TAGAP, SYTL4, RNF224, GLT6D1, CHST5, BTG4, LRRC74A, OR14A16, GOLGA8N, GCM1, ITPKA, TRPM1, GOLGA8T, MPP4, PDK4,
PRAP1, CCDC178, ABCD2, KCNH3, PATE2, VTCN1, ELANE, LAMB4, KIF4B, LAMB3, AGRP, WNT2, FZD9, CSF3R, TBC1D26, CTSF, SLITRK6, ADGRF5, ADRA2A, CMPK2, LPAR5, ITLN1, ELMOD3, C17orf114, CD86,
B4GAT1, DNAJC2, MCMBP, PRCP, PPP2R5A, ELOVL4, FNDC3A, TBC1D7-LOC100130357, RB1CC1, PCMTD1, CENATAC, ZNF195, ELP4, DNAJC15, PSMD1, SLC36A4, OSBPL2, TREH, SKAP2, ANKRD7, TNNI3K, KANSL3, LMX1B, EVI2A, RAP2B,
MIER3, CABLES2, ZBTB11, CHTOP, CCDC34, SYNE1, C11orf65, CREBRF, TLCD4, H2AC12, GAB2, GUF1, UPK3A, UNC93A, PLA2G2A, TSC2, PDE6A, ZNF696, RPL35, SNRPD2, NDUFA5, CHRNE, C2orf15, ZBTB7C, MYL6B,
C2orf68, FDX2, MOB3B, ANO2, MZT1, WASF2, SYNPO2L, SEPTIN3, DUOX1, BCAS2, PCBP2, ANKRD33B, DPH6, COX8A, CDH1

Decreased expression (106):
CCL25, NXPE3, GRHL3, HRK, SHOX, MOB3C, PMP22, RHOV, RCAN3, RCSD1, ZNF597, RTN4R, RHOT1, BSX, USP50, MYO1A, DNAH2, EBI3, CHTF8, ZNF648, KIF1C-AS1, ADAMTSL2, C17orf113, DEFB131B, SLC2A9,
MS4A13, C1QL2, HAPLN2, CD48, EDAR, OAS3, SLC22A14, SLC25A41, TEX35, MAMLD1, PNMA6F, IL40, IL1A, POTEI, CTAGE9, SBK2, HSPB2, NCR3LG1, TEX9, COMMD4, TENM4, TEDC1, SLITRK5, MAN2B1, ALDH1L2,
ZNF428, ING4, TNFAIP8, ZNF493, CYP4X1, MTARC1, GPA33, S1PR1, FAM111A, GET4, BHLHA15, TIMM23B, ZBED3, SIGMAR1, USP10, ARHGEF17, PRKCH, CLSPN, NDNF, RPS2, SMARCA4, KBTBD11, BORCS5, PODXL, FAM13A,
ANKRD44, RGS3, MYT1L, DDR1, ATRNL1, RBM20, KLF5, ASB2, OPRM1, GPX4, C9orf78, NOP10, AHNAK, HYI, NR2C1, GIP, GTF2E1, CHEK2, TARBP2, PTP4A3, TFCP2L1, STRIP2, PRPF4, TTC38, SLC30A1,
SRRD, CPTP, ABHD5, PKN1, VWA2, MEF2A
